# proscillaridin

Organism: Homo sapiens
Source: DSigDB
Evidence: expression signature from Connectivity Map microarrays

Down in HL60 cells (619):
ABCA11P, ABCF2, ACAD8, ACTMAP, ACTR10, ADAP2, ADAT1, ADCY7, ADM, ADO, ADORA2B, ADSL, ADSS2, AGGF1, AIMP2, AK2, AKAP1, AKAP11, ALDH3A2, AMIGO2, ANGEL2, ANKRA2, ANKRD36B, ANKRD46, ANXA4,
AP5M1, APEX2, APPBP2, APPL1, ARHGAP1, ARHGEF40, ARMC8, ARMCX5, ASCC1, ASF1A, ATMIN, ATP10A, BBS10, BBX, BCL11A, BDH1, BHLHE40, BICD1, BMAL1, BNIP3, BRCA1, BRD3OS, BTN3A3, C11orf21, C11orf24,
C17orf75, C2CD5, C2orf68, C6orf120, C7orf25, C9orf40, C9orf78, CACNA2D3, CALHM2, CAMLG, CAMSAP1, CAPN2, CBFA2T3, CBR1, CBR4, CBY1, CCDC51, CCDC85B, CCNA1, CCNE2, CCR2, CD300A, CD44, CD58, CD69,
CD9, CDC16, CDC7, CDKN2C, CEBPA, CEBPD, CEBPE, CEP68, CES2, CETN3, CHD7, CHST12, CITED2, CLASP2, CLCN3, CNPY2, COG2, COX20, CPT2, CREBL2, CRY1, CRYBB2, CRYBB2P1, CSK, CTBP2,
CTC-338M12.4, CX3CR1, CYP2R1, CYTH4, CYTIP, CZIB, DARS2, DCUN1D4, DDHD2, DDIT4, DDX28, DENND2D, DET1, DHRS3, DHX40, DICER1, DIMT1, DIXDC1, DNAAF2, DNAJC17, DPH3P1, DPH5, DSCC1, DUSP11, DUSP5,
DUSP6, DUSP7, DYNC2LI1, DYNLT1, ECHDC2, EFL1, EIF2B3, EIF2S3, EIF3A, EIF4ENIF1, ELAC1, ELK3, ELOA, ELOVL6, EMC2, ENO2, ENOSF1, EPM2A, EPS15, ERI2, ESPL1, EXOG, EXOSC7, EXOSC8, F8A1,
F8A2, F8A3, FADD, FAM149B1, FAM216A, FAM86B1, FAM86B2, FAM86C1P, FAM86DP, FAM86FP, FANCF, FANCG, FANCL, FBXL4, FBXO11, FBXO16, FBXO9, FBXW2, FCGR2B, FEM1B, FGGY, FGR, FLI1, FPGT, FUT4,
FUT7, FYN, GART, GATA2, GEMIN2, GEMIN4, GEMIN6, GJA1, GLIPR1, GLRX, GLT8D1, GLUL, GNB5, GOLGA1, GOLGA5, GOSR2, GPALPP1, GRSF1, GTF2E1, HCK, HEATR6, HECTD3, HERC5, HGH1, HILPDA,
HIRIP3, HK2, HLTF, HMOX2, HNRNPDL, HSPA6, HSPA8, IFI16, IFT38, IKZF1, IL16, IL17RA, IL18, IMPACT, INAVA, INHBE, INSIG2, IRAK3, IVNS1ABP, JRKL, KANK1, KANK2, KBTBD11, KCNN4, KCTD12,
KEAP1, KIAA0485, KIAA0930, KIF21B, KIF3C, KIFAP3, KLF7, KLHL23, KLHL9, KNOP1, KRCC1, KRIT1, LCMT2, LETMD1, LGALS8, LIAS, LOC100506403, LOC100507577, LOC81691, LONP2, LONRF1, LRRC8D, LTB, LXN, LY96,
MAD1L1, MAK16, MAN1A2, MAN1C1, MAP4K4, MAP7, MAP7D3, MARCHF8, MAT2A, MCM3AP-AS1, MCM9, MCMBP, MED18, MED7, MEN1, METTL1, METTL13, METTL3, MGAT1, MGAT4B, MIA3, MINPP1, MIR1236, MIR612, MIS18A,
MKKS, MLH3, MOAP1, MOCS2, MORC2, MPHOSPH8, MPPE1, MRPL15, MRPL17, MRPL58, MRPS18B, MRPS2, MRPS31, MRS2, MSH5, MSH5-SAPCD1, MSH6, MSRB1, MSTO1, MSTO2P, MTERF1, MTFR1, MTMR4, MUS81, MUTYH,
MXI1, MYBL1, MYC, N4BP2L1, N4BP2L2, NAE1, NAGK, NAMPT, NBN, NCF1, NCF1B, NCF1C, NCF2, NCF4, NDRG1, NEAT1, NEDD4, NEK1, NELFE, NETO2, NFE2, NFX1, NIT1, NLE1, NMI,
NMRK1, NOD1, NOL12, NOL7, NOP16, NPIPB3, NR2F2, NRP1, NSMCE4A, NSUN5, NSUN5P1, NSUN5P2, NT5C1B-RDH14, NTHL1, NUDT13, NUDT6, NUFIP1, NUP210, NUP37, NUP98, OIP5, ORAI3, ORC3, ORC5, OSER1,
OSGEPL1, OXLD1, OXSM, P2RY2, PAAF1, PAFAH1B1, PAGR1, PAIP1, PAK1IP1, PALB2, PALM2AKAP2, PAXIP1, PCMTD2, PCYOX1L, PDCD2, PDCD5, PDE3B, PDS5B, PDSS1, PDZD8, PELO, PER2, PEX1, PEX11B, PEX12,
PGM3, PGRMC2, PHOSPHO2-KLHL23, PIGV, PIK3C2B, PLAU, PLEKHA2, PLEKHO1, PLIN2, PLOD2, PMS1, PNISR, PNMA1, POGK, POGLUT1, POGLUT2, POLDIP2, POLI, POLR1E, POLR1G, POLR1HASP, POLR3B, POP1, PPOX, PPP1R3D,
PRDM13, PRDM4, PRELID3B, PRIM1, PRKAA1, PRKD3, PRKX, PRKY, PRMT5, PRMT7, PRR3, PSMA2, PSME4, PSMG1, PSTPIP1, PTCD2, PTCH1, PTK2, PTPN18, PUS3, PUS7L, PWP1, PWP2, RAB27A, RAC2,
RAD17, RAD51C, RAD51D, RALGDS, RANBP2, RBCK1, RBFA, RBL2, RBM12B, RBM38, RBM8A, RCBTB2, RDH14, REEP1, REST, RETREG2, RFXAP, RGS1, RGS10, RGS13, RGS16, RIOX2, RMDN1, RMND1, RPP40,
RRAGD, RRM2, RRP1, RRS1, RSAD1, RTF1, RUNX1, RWDD2A, RWDD2B, S100PBP, SAC3D1, SACS, SAMD9, SAMM50, SAPCD1, SCARNA16, SCO2, SENP6, SERPINB1, SERPINB6, SGF29, SH2D3C, SH3BP5, SH3GLB1, SIRT3,
SLC2A14, SLC2A3, SLC2A5, SLC33A1, SLC38A10, SLC5A3, SLK, SMAD1, SMAD6, SMARCAL1, SNHG20, SNHG3, SNORA73A, SNORD14C, SNORD14D, SOBP, SOX4, SP100, SPC25, SPDL1, SRD5A1, SRSF3, SRSF7, SRSF8, SSH1,
SSX2IP, ST6GAL1, STAMBP, STARD7, STC2, STX7, SYK, SYNCRIP, SYNE3, SYNJ2, TARBP1, TARP, TASOR, TBC1D30, TBC1D31, TBC1D9, TBL3, TCEA2, TCF7L2, TCFL5, TFB1M, TGFBRAP1, TGIF1, TGM5, THAP4,
THEMIS2, TIA1, TIMM9, TJP2, TK2, TM2D3, TMA16, TMEM158, TMEM185B, TMEM186, TMEM45A, TNF, TNFAIP1, TNFRSF1B, TNFRSF21, TNKS, TNS1, TNS3, TRAC, TRAF3IP2, TRAF3IP3, TRAJ17, TRAV20, TREX1, TRGC2,
TRIB2, TRIB3, TRIM14, TRIM27, TRIM34, TRIM6-TRIM34, TRIM66, TRIOBP, TRMT1L, TRMT2B, TSEN2, TSPYL4, TSR3, TST, TTC31, TUBGCP5, U2SURP, UBA5, UBL4A, UFL1, URB2, USP34, USP9X, UTP14A, UTP25,
UTP6, VIPAS39, VPS37A, WASHC3, WDR3, WDR43, WDR5B, WDR74, WSB1, WT1, WT1-AS, WTAP, XPA, XPC, XRCC1, ZBED5, ZBED8, ZBTB14, ZC3H14, ZCCHC2, ZFAND1, ZMYND8, ZNF141, ZNF184, ZNF23,
ZNF248, ZNF302, ZNF318, ZNF33B, ZNF37A, ZNF395, ZNF45, ZNF512B, ZNF529, ZNF573, ZNF587B, ZNF589, ZNF652, ZNF7, ZNF780A, ZNF780B, ZNF83, ZXDC, ZYX

Up in HL60 cells (323):
PPM1E, IRF2, KPNA4, LRIG2, SLC35A2, ZFX, TOB2, TIGAR, FOSL2, KLF6, CDS1, LONRF3, TSC22D2, KANSL1L, H2BC9, TNFRSF10B, ZC3H11A, FBXO3, COQ10B, PANK4, ARK2N, KLHL24, GMFB, HIC2, IP6K2,
RARA, EFNB2, CLK4, CXCL2, CREM, PCBP2, DDX52, YAF2, R3HCC1L, AMD1, TNFAIP6, UPF2, NCOA2, ATF7IP, SDF2, MBD4, KRT10, SMC4, MARS1, ARFGEF2, IKZF5, DCAF15, TM2D1, TRAPPC10, CNOT4,
NFKBIE, ZNF24, KHDRBS1, ZNF230, AP1G1, TMEM87A, SERPINI2, PHACTR1, FAM53C, RBBP5, UBAP1, ARHGAP26, INTS6, VRK3, AGPAT4, DEPDC1, DPP8, SIK3, DUSP1, NR4A3, H3C1, BPNT2, THAP1, GPATCH2, TNFAIP3,
SIRT1, SNX11, FOSB, THBS1, UPF1, HBP1, FASTKD5, REL, YRDC, ALG13, CASP1, ZNF277, TRIP11, FAM193B, MTF1, MAP2K3, GPATCH3, RAB8B, MED1, TIPARP, HCFC2, CRK, KPNA5, BTN2A1, TAF1A,
NFYA, LAMTOR3, DNAJB4, CHD8, ZNF263, H2AC7, PDE4B, GMEB2, TSPAN13, RBM4, TSR2, AKAP10, RELB, SKIL, LOC441155, ID3, HNRNPD, NFKB2, GLA, NFYB, ZNF35, LOC100996792, RBM14-RBM4, SRSF5, CDC37L1,
ID2B, CEP43, ZBTB17, CALR, ARID3B, STAM, NR2C2, DACH1, CCNL2, TWF1, RAB22A, COX4I1, PAFAH1B1, FLCN, NR4A1, WDR55, SFPQ, TXNL4B, NUP98, CTSK, ZNF430, PUM1, SOS1, LDLR, ZBTB40,
PTGS2, TIMM22, STX6, AREG, H3C6, S100A13, NRAS, PSPC1, CHTOP, TXNIP, VCPIP1, EPHA4, CWC25, PPP1R15A, RNF24, GON4L, FAF2, STAM2, ATG14, RAB1B, C21orf91, KAT6A, TRIM38, EP300, EGR3,
SMIM7, GABPB1, RBM15, H3C3, H2BC5, H2AC17, LIN7C, PLAGL2, CCNT2, PCIF1, WIPF2, NRF1, GLS, FASTKD2, NCOA3, BTBD18, ZNF764, MXD1, GRB10, ETS2, NFAT5, PLCB4, SLC17A5, PPP3R1, DCP1A,
RBM5, CD83, ITCH, H3C4, PML, BTG2, HBEGF, RPS6KB1, BRAP, MCL1, H3C8, HBS1L, AVL9, ERO1B, STK17B, NGLY1, ATP1B1, GPN2, KLF4, PTX3, MTF2, RNF41, ZBTB11, RAB2A, ADNP2,
BIN3-IT1, HUS1, JUNB, IL6ST, ZNF592, CYLD, CLEC4A, YY1, BIRC3, H3C10, NECAP1, ALKBH1, SMURF1, PSMC3IP, RSRC2, LINS1, PSEN1, IL24, RPA4, USP15, MKI67, RC3H2, H3C11, EWSR1, SLC25A44,
DOLPP1, PDS5B, GOLT1B, NAB1, SAR1A, NR4A2, ZNF281, MTHFD2L, THAP3, GEM, PRKAB1, FCAR, H1-6, CDKN2AIP, H3C12, EGR1, ZNF267, ARHGAP19, PPP4R3A, TANK, SEC24A, H2BC11, STRN4, OGA, NFKBIB,
HIVEP1, LINC00921, GADD45B, PEX13, SNIP1, WASL, CREB1, GPR107, ARID5B, NEU1, SPRY4, ATP6V0E1, NACA, ZFY, ZNF143, MORC3, EED, CASP4, SMG5, H3C7, ZC3H12A, ETNK1, LRRC37A3, AKAP8L, ZNF335,
RIT1, RBM48, SAT1, NFKBIA, POU2F1, UBE2H, FOS, KDM6B, H3C2, PMAIP1, KIF18A, ID2, KDM6A, ARIH1, PLEKHO2, ARPP19, POLDIP3, TMEM242, NUP58, VCPKMT, PCGF3, DDX3X, TUFT1

Down in MCF7 cells (422):
PEX12, PNMA1, ASB13, ASTN2, MROH7, ARMCX5, IFRD1, FAM50B, NAP1L2, NUDT2, ANKRD36B, WDR74, ZNF239, FANCL, FEM1B, SETX, ABCB9, CEP63, KIF11, KLHL23, EIF5, ZBTB24, HNRNPDL, ZSCAN9, ZNF248,
ORC5, TBCCD1, IRX4, XPA, SYT17, PMS2CL, PYROXD1, NGLY1, HSPA1B, ZNF7, DDX28, THAP7, CCNE2, TMCC1, HIRIP3, MAP7D3, SLC1A5, SMUG1, TRIM27, SACS, NOL3, TNFRSF21, BRCA1, IFT38, MSTO1,
FADD, SMAD1, LCMT1, DUS2, SRSF3, BLM, EOLA1, POLD3, MTMR4, CES2, GEMIN4, ABHD10, JAK2, VIPAS39, NT5C1B-RDH14, ZSCAN16, MOCS2, GTF2E1, BATF, CAMSAP1, SEH1L, BRD3OS, LGR4, TDRD7, PRIM1,
PAK1IP1, NOL12, STARD7, PEX11B, CAMSAP2, GEMIN2, FANCG, DOK1, ZBTB3, DNAAF2, MEAK7, TTC4, KRIT1, EMC2, ARMCX1, BBX, MBD4, PRORP, CRYZL1, NSMCE4A, ELP1, CPOX, TRMT61B, MED18, ZFP69B,
NSUN5P2, ATMIN, ZNF354A, RFX5, FAM30A, SRSF7, MAT2A, CNPY2, SEPHS2, MTIF2, METTL3, FAM86C1P, ZNF75D, TRIM16, FAM86B2, F8A3, PDCD6, RFC4, PWP1, LOC100287590, PSMA2, MYC, TGFBRAP1, NELFE, CDC16,
DET1, DYNC2LI1, ELF3, RWDD2A, MAP6D1, PDZRN3, ZNF23, IDH1, PAFAH1B1, EIF2B3, LIAS, SLC33A1, HOXB7, PUS7L, FHOD1, SPC25, MRPS31, SPDEF, PMS2, ZNF302, TRMT1L, ZNF33B, BRMS1, LRRC8D, ICE2,
PSMG1, SLC25A12, POLR3B, ELOA, SAXO6, PAAF1, SAMM50, NLE1, MRPL39, FASTKD3, GOLGA1, OSGEPL1, PAGR1, HSPBAP1, CANT1, AGGF1, LOC81691, HPS6, MACF1, DENND2D, TNFRSF1A, MTCL2, ZNF277, C6orf120, LARP4B,
HOXC6, TBC1D31, SP100, CCNA2, GEMIN6, NAT1, TCEA2, CEP68, C7orf25, FJX1, FANCF, GPALPP1, STN1, CENPI, MRS2, NOL8, MID1, ZC3H14, MAK16, IFIT5, DSCC1, METTL13, TSEN2, PDE4DIP, ZNF839,
CEP57, EEF2KMT, MYB, ZNF337, DNAJA3, SRGAP2, PAIP1, EGR3, CBR3, ANKRD49, ANKRD46, RRS1, TTI1, RANBP2, POLE2, SRGAP2D, MTR, DUSP7, CDC123, RHOBTB1, TBL3, SMIM8, ZIC1, ADORA2B, CYREN,
SETMAR, TBL1X, SUOX, PDCD2, MED7, STK10, CEP83, DOLK, UBL4A, ASTE1, PRDM4, NUFIP1, MAP3K7, SPATA7, FAM86B1, RSAD1, ZC3H4, GTF2H2, PRR3, RAB17, FBXW2, ELL3, AMIGO2, PNISR, PARP4,
COG2, SAC3D1, KHNYN, ZBTB14, KRCC1, ZNF32, FPGT, MKS1, RIOX1, FLAD1, MKKS, U2SURP, GOLGA5, SOCS2, CCDC51, RPP40, ZNF623, ZKSCAN4, HSPA1A, RDH14, GTF2H2B, MREG, NF2, INTS3, SURF2,
PDCD5, ORC3, EXT1, MRPL58, EIF4ENIF1, NMI, MROH7-TTC4, F8A1, PRR15L, ACP6, LOC100996724, VPS33B, LIPT1, MCM3AP-AS1, LCMT2, CCDC90B, IFIH1, PEX1, ZSCAN32, PNN, SLF2, PDSS1, CSK, EOLA2, ZNF200,
C17orf75, NSUN5P1, ALAS1, ENOX2, DCLRE1A, SKP2, MORC2, MIR1236, SOX13, STAT1, TRAPPC12, ARMC8, ERI2, TBC1D30, ITPKB, NSUN5, POLI, STARD13, EIF3A, SLC25A28, MSTO2P, PTCD2, EHD3, GLRX2, RIOX2,
DNMT3B, WDR3, ZBED8, FUT8, MPPED2, POLQ, GPR19, SGF29, PALB2, NEDD9, POLG2, MRPL46, SCO2, FBXO9, KANK1, OXSM, PELO, ZMYND8, NUDT6, PPP1R3D, ZNF133, BRINP3, THYN1, LOC100996761, SLC24A1,
HPF1, NFX1, WDR37, THAP4, INTS5, RAD54B, POGK, UFL1, ECI2, KANK2, METTL5, ANKEF1, MGAT4B, CETN3, CASP8, TXNRD3, ANGEL2, MLYCD, TBC1D16, ZFP64, PRMT7, CCNF, WDR5B, MUTYH, FAM86DP,
RPUSD2, TMEM177, ZXDC, PGM3, MLH3, PHOSPHO2-KLHL23, ADO, FAM86FP, PIK3R1, OXLD1, ADAT1, PATZ1, TMEM187, VAV3, XBP1, PCF11, CPT2, TMA16, TMEM243, MAPKAPK5-AS1, TASOR, KNOP1, JADE2, ANKZF1, CTC-338M12.4,
NINL, GLMN, POP1, ZCCHC2, URB2, F8A2, RAB27A, IVNS1ABP, ASF1A, S100PBP, APEX2, ERCC6L, SLC37A4, POLR1E, NEK3, ANKRD6, CSRNP2, HEATR6, TFB1M, CDKN2C, PSPH, ECHDC3

Up in MCF7 cells (378):
ACVR2A, ADIPOR2, ADM, ADNP2, AFF4, AKAP8L, AKAP9, AKIRIN1, AMD1, AMOTL2, ANKRD12, ARFGEF2, ARID4A, ARIH1, ARK2N, ASXL2, ATF3, ATF7IP, ATG12, ATP13A3, ATP1B1, ATP2B1, ATP6V1G2-DDX39B, ATXN2, AVPI1,
BACH1, BAIAP2, BAZ2A, BCL6, BRWD1, BTG1, CCDC186, CCN1, CCN2, CCNG2, CCNL1, CCNL2, CCNT1, CCNT2, CD55, CDKN2AIP, CGA, CHTOP, CLDN1, CLK1, CLK3, CLK4, CNOT4, COQ10B, CREM,
CRKL, CTDSP2, CTSK, CTTN, CWC25, CYP1A1, CYP1B1, DAPK3, DCP1A, DDIT3, DDX39B, DDX3X, DDX43, DLX2, DNAJB4, DNAJB9, DUSP1, DUSP3, DUSP4, DUSP8, EDN1, EDRF1, EEA1, EED, EFNA1,
EFNB2, EGR1, EIF1, ELF3, ENSA, EP300, EPHA2, EPHA4, ETNK1, EWSR1, FAM193A, FAM53C, FASTKD2, FLCN, FNIP1, FOS, FOSL2, FOXJ3, GAPVD1, GEM, GOLGA4, GPATCH3, GPATCH8, GPRC5A, GRB7,
GTF2B, H1-2, H1-6, H2AC11, H2AC12, H2AC13, H2AC15, H2AC16, H2AC17, H2AC18, H2AC19, H2AC4, H2AC7, H2AC8, H2BC10, H2BC21, H2BC4, H2BC6, H2BC7, H2BC8, H3C1, H3C10, H3C11, H3C12, H3C2,
H3C3, H3C4, H3C6, H3C7, H3C8, H4C1, H4C11, H4C12, H4C13, H4C14, H4C15, H4C16, H4C2, H4C3, H4C4, H4C5, H4C6, H4C8, H4C9, HBP1, HCFC2, HIC2, HIVEP1, HNRNPD, HNRNPL,
HOXC13, HSF2, ID1, ID2, ID3, IER2, IER5, IKZF5, IL6, INSIG1, IP6K2, IRS2, IST1, ITCH, JUN, JUNB, JUND, KAT6A, KDM3A, KDM5B, KDM6A, KDM6B, KHDC4, KLF10, KLF5,
KLF6, KLHL20, KLHL24, KMT2A, KPNA4, LAMTOR3, LDLR, LEMD3, LINS1, LOC100630923, LOC441155, LRIG2, MAFF, MAFG, MAN1A1, MAP3K9, MAP7D1, MARCHF7, MCL1, MED1, MED13L, MED6, MEF2A, MICOS10P1, MIR22,
MIR22HG, MIR612, MIR637, MIS12, MOK, MORC3, MSL2, MTF2, MYLIP, N4BP2L2, NACA, NCALD, NEAT1, NF1, NFAT5, NFYA, NR2C2, NR3C1, NR4A1, NR4A2, NR4A3, NUP160, NUP58, OCLN, OGA,
OR2B6, OVOL1, OVOL2, PABPN1, PALS1, PAXBP1, PCBP2, PCDH9, PCIF1, PCNX1, PDP1, PDS5B, PELI1, PEX13, PHLDA1, PI4K2A, PILRB, PIP5K1A, PLAGL2, PLPP3, PNRC1, POFUT2, POU2F1, PPP1R15A, PPP3R1,
PPP4R3A, PRDM10, PRKAA1, PRKRIP1, PRSS22, PSPC1, PTBP2, PTPN21, PUM1, RAB32, RAPGEF6, RARG, RASSF1, RBM15, RBM48, RBM5, RC3H1, RCOR3, REL, RGPD3, RGPD4, RGPD5, RGPD6, RGPD8, RGS16,
RHOBTB3, RIOK3, RIT1, RLF, RNF24, RSF1, RSL1D1, RSRC2, RSRP1, RYBP, SAR1A, SAT1, SC5D, SCAF8, SEC24A, SERTAD3, SF1, SFPQ, SGPP1, SIAH1, SIK1, SIK3, SIRT1, SKIL, SLC19A2,
SLC35F5, SLC38A2, SLC6A6, SMAD7, SMCHD1, SMG1, SNIP1, SNORD84, SNX16, SOCS5, SOX4, SPEN, STK17B, STRN3, STX3, SUN1, SWAP70, SYNJ1, TBC1D8, TCF25, TCF7L2, TENT5A, TET3, TFAP2C, TGFB2,
THAP1, THBS1, TIPARP, TNFRSF10B, TNPO2, TOB2, TOPORS, TOR1AIP2, TRA2A, TRAF4, TSC22D1, TSC22D2, TUFT1, TXNIP, TXNL4B, UBAP1, UBE2H, UBR5, UBXN7, VCPIP1, VCPKMT, VEZF1, VPS11, WAC, WDFY3,
WEE1, WSB1, YAF2, YAP1, YPEL5, YRDC, YTHDC1, ZBTB10, ZBTB11, ZBTB17, ZBTB40, ZBTB43, ZC3H11A, ZFP36, ZFX, ZFY, ZMYM2, ZMYM5, ZNF143, ZNF281, ZNF292, ZNF335, ZNF430, ZNF451, ZNF586,
ZNF592, ZNF654, ZNF764
